SA-243913
Homo sapiens, Enrichr library LINCS L1000 Chem Pert Consensus Sigs

Set type: genes differentially expressed after treatment with a drug or compound
Resource: https://maayanlab.cloud/sigcom-lincs/#/Download

Up-regulated or higher (246):
MAGEA6, LYZ, MT1H, MT1G, MLANA, PAPPA, SLCO4C1, STAG3, ITGA6, EHD4, SHCBP1, SCNN1A, CYB5A, MMP3, AK2, PEBP1, G3BP1, OTULINL, CYP4B1, NRP1, RNASE3, CA2, POLR3G, WDR76, AK4,
REEP5, EPHA3, SLC27A3, IL6, HBB, CELSR1, BIK, MMP1, COPS7A, TSR1, NIP7, KIT, CTSC, AQP3, MRS2, CAMP, SET, SKA1, SELE, CDCA3, NMB, ODC1, TPM4, SH3BGRL3, NCS1,
MMP9, NAA15, PRIM2, GMCL1, WFDC2, S100A11, PHB2, DEFA5, ADI1, HOXC10, PTGDS, RAB4A, FGF13, AOC1, TBL1XR1, GALNT6, RETN, EGFL6, CALB1, VSNL1, SPARC, RNASE2, POLE3, MPO, MMP8,
RCN2, ENPEP, LEFTY1, MT1E, EIF5A, LPXN, S100B, MFSD12, FCGBP, PTHLH, APOLD1, COL4A6, MT2A, RASSF2, DCBLD2, FBXO11, CXCL8, CHEK1, ANP32A, ZYX, GMDS, ICAM1, L1TD1, NPR1, APEX1,
TXNL4A, TIMP4, BPI, PLBD1, S100A8, PLAT, TPI1, LPL, NEBL, HOXA10, SUCLG2, PADI4, EPHB2, FABP7, ORC1, GLMN, IFI16, TMEM47, TYRP1, UBE2E3, RNF167, HOXA1, AHSP, PRPF4, TFPI2,
CLC, MT1HL1, LDB3, CSF3R, AZU1, QPCT, POLR2I, KCNJ16, PFN1, PAMR1, SLC4A1, POLG2, MNAT1, ITIH5, MT1X, ITGAE, SLC31A1, ADAM10, CMTM6, GALNT14, SRPX, TGFBI, MUC2, PLA2G15, DNMT1,
SPC25, RBBP4, MS4A3, CTSG, KCTD12, SFRP1, PRNP, SOX17, HIGD2A, PPP3CA, KIF23, WT1, TES, C1QBP, UBIAD1, ID3, RETREG1, FABP5, OGN, COL15A1, HMGA1, PDE3B, EIF1AY, EPHA4, ZNF232,
FTO, FUT8, MNDA, FOXF1, HMG20B, S100P, MDH1, KIF18A, IDH1, TFF1, AQP4, LRRC41, ALOX15, AR, CXCL6, MECOM, SLC4A4, SST, TENT5A, CEP57, CRYBG1, ELANE, NOP16, PKM, UGT2B17,
SRGN, DCLRE1C, RGS13, MAOA, PIK3CD, CEACAM8, CDH6, MCAM, VANGL1, ALDH5A1, PRTN3, CSTA, FCHO1, TGFBR2, CNIH3, EXOC5, DYRK4, ALCAM, DEFA4, FOLR1, ENSA, TNNC1, LDHB, NETO2, MEX3C,
ALDH3B2, FAM171A1, UGT2A3, NRN1, DENND1A, IGFBP2, HPCAL1, MT1F, CXCL1, OGFOD1, SLC6A3, MSLN, CFD, CALR, PRKD3, PLK1, MGAM, CD320, CTSS, CHRNA9, RAD51AP1

Down-regulated or lower (244):
ABAT, ABCA5, ABCC1, ABCC3, ABCC5, ABHD3, ABLIM1, ACADVL, ADAM28, AEBP1, AGTR1, AKR1C3, ALB, ALDH3A2, ALG13, ANGPTL2, ANK2, APOC1, APOC3, ARFGAP3, ARL4A, ARMCX1, ASNS, ASPN, ASS1,
ATMIN, AZGP1, BEX1, BGN, C1QA, C4BPA, C5, CAMKK2, CAMSAP2, CCL4, CCN2, CCNB2, CCNG2, CD300A, CD38, CD55, CDC20, CDC25B, CDC42EP4, CDH11, CDK5RAP3, CEACAM1, CEACAM5, CEACAM6, CFH,
CFHR2, CHAC1, CHGB, CHST15, CILP, CLU, COL10A1, COL5A2, CP, CPB1, CPT1A, CTSL, CXCL14, CYP1B1, CYP2C18, CYTIP, DDIT4, DEPP1, DKK1, DLK1, DPYD, DUSP5, ECHDC2, EFNA1, EIF2AK1,
EPB41L3, EPHX2, EYA1, FBLN1, FBLN2, FGA, FGB, FGG, FGL1, FMO3, FST, GAD1, GAS1, GATA3, GBP2, GC, GCNT3, GLUL, GNAI1, GNE, GNG12, GPR183, GRIA2, GSTA4, HECA,
HEPH, HLA-DPB1, HNMT, HNRNPH2, HOXB2, HPGD, HPRT1, HSD17B2, HSD17B6, HSPA2, HSPA6, HTATIP2, ICAM2, IFRD1, INHBA, INHBB, KLF10, KRT19, KRT23, LAMP5, LAP3, LAPTM4B, LBP, LGALS1, LPIN1,
LRRC15, MAFB, MAGI2, MAOB, MCOLN1, MDK, MED13, MERTK, MFAP2, MLPH, MMP11, MOXD1, MX1, MYO7A, NAMPT, NBPF10, NCOA2, NCOR2, NELL2, NFASC, NFKBIE, NHERF1, NID1, NPTX2, NPY,
NPY1R, NR1D2, NUPR1, PALLD, PCGF2, PCMTD2, PCOLCE, PDGFRA, PELI1, PER3, PFKFB3, PHLDA1, PID1, PIP4K2B, PLAAT4, PLAC8, PLIN2, PLK2, PLOD2, PLS1, PLS3, PLXNC1, POSTN, PROM1, PSD3,
PSMB3, PTGIS, RAB11FIP2, RAB40B, RANBP2, RARRES2, RBP1, RCAN2, RGS4, RMND5A, RND3, RNF103, ROBO1, RPA3, RRBP1, RTN2, S100A14, SCN3A, SDC1, SELENOP, SERPINA3, SERPINA5, SERPINB9, SERPINE2, SERPING1,
SIRT1, SLC26A2, SMC1A, SOWAHC, SOX9, SP2, SPEN, SPINK2, SPOCK1, SPON2, SQSTM1, SREBF1, ST6GALNAC5, STAB1, STAT4, SULF1, SUN1, SYT1, TBL1X, TDO2, TF, TFR2, TGM3, THBS2, TIPARP,
TM4SF4, TMC5, TMEM14A, TPD52L1, TPP1, TRPS1, TSPAN6, TST, TWIST1, TXNDC9, TYMP, VCAN, VEGFA, VNN1, WDR19, ZBTB18, ZC3H11A, ZEB1, ZFPM2
